Organism: Homo sapiens
Source: Enrichr library HDSigDB Human 2021
Set type: gene signatures collected for Huntington's disease research
Resource: https://www.hdinhd.org/

Genes (19):
PDE10A, ETV5, CIRBP, DCLK1, SH3GLB2, CRYM, LAMB1, ARG2, CYP26B1, SCG2, VSNL1, CNR1, EGR4, RSRP1, DUSP4, NR4A2, DUSP5, ZP2, SLC17A7

Gene set: Genes Down-Regulated In HD Grade 2 Markers In Human Cerebellum (HG-U133A) GSE3790
Study: GSE3790
